Gene set: K562 RUXOLITINIB 10NM 24H
Species: Homo sapiens
Database: Enrichr library Sciplex Drug Perturbation Signatures 2025
Set type: genes differentially expressed after treatment with a drug or compound
Resource: https://jaspar.elixir.no/

Up-regulated or higher (497):
AARS1, ABCC4, ABL2, ABO, ACBD3, ACTN4, ACTR3, ADCY7, ADCY8, AFF4, AFG1L, AGAP3, AGO3, AGPAT1, AGTRAP, AK1, AK2, AKAP9, ALDH1A2, ALG13, ALOX5, ALPK1, AMFR, ANK3, ANKRD11,
APOBEC3C, APRT, ARHGAP21, ARID4B, ASCC1, ASPH, ASPM, ASXL1, ATAD2B, ATM, ATP11B, ATP13A1, ATP5PB, ATP5PD, ATP6V1A, BABAM2, BAIAP2, BAZ1B, BAZ2A, BCL2L13, BCOR, BHLHE40, BIRC5, BMPR2, BOD1L1,
BRCA2, BRD10, BRWD1, BTNL9, CADM2, CAMKK2, CAMTA1, CAPZA1, CAPZA2, CASK, CAVIN2, CBL, CCNA2, CCNI, CCNY, CCZ1B, CDC7, CDK13, CDK5RAP2, CDKAL1, CDR2, CELF1, CENPF, CENPI, CEP350,
CEP70, CERK, CFLAR, CHD1L, CHD6, CLASP2, CLINT1, CLSTN1, CLYBL, CMC4, CMIP, CNIH4, CNKSR3, CNOT2, CNTN5, CNTNAP2, CORO1C, CPEB1, CPEB4, CPQ, CR1L, CSMD1, DAB2, DARS1, DCLRE1C,
DDX56, DENND5A, DHCR7, DHTKD1, DHX29, DLG5, DLK1, DMD, DNAJC9, DNHD1, DNM2, DNMT1, DSCAM, EFL1, EGLN2, EIF2AK3, EIF2B3, EIF3A, EIF3B, EIF3E, EIF3K, ELAVL1, ELOF1, ENPP3, ENSA,
EPB41, EPC1, ERBIN, ERC1, ERCC6, ERGIC3, ERLEC1, ESRRB, ESYT1, ESYT2, ETV1, EXOC6, FAM13A, FAM184A, FANCA, FASN, FAU, FBXL17, FBXO9, FBXW11, FDFT1, FGD6, FLNA, FRMPD4, FTL,
FUBP1, GAB2, GALNT11, GANAB, GAPDH, GATAD2B, GBE1, GFPT1, GIGYF2, GINS1, GLB1, GLRX3, GMPR, GNB1, GOLGA4, GOLGA8A, GON4L, GP6, GSTO1, GTF2B, H2AC6, H2AX, H3-3B, HACD3, HADHA,
HBG1, HBG2, HIF1A, HIPK2, HIRIP3, HM13, HMBOX1, HMBS, HSP90AA1, HSP90AB1, HYOU1, IDH2, INSIG1, INTS4, IPO9, ITGA5, ITGAV, ITPR1, ITSN2, JAK1, KATNIP, KAZN, KDM4C, KDM5B, KHSRP,
KIZ, KLHDC10, KMT2A, KMT2C, KMT2E, LARP1, LARP4B, LATS1, LDHA, LETMD1, LMAN2L, LMNA, LMTK2, LOC112694756, LRIF1, LRIG1, LRIG2, LRP12, LRPPRC, LUC7L, LYPLA1, MAP2K1, MAP3K20, MAPK14, MAPK6,
MAPK8, MARCHF3, MARCHF6, MBD4, MBNL1, MBNL2, MBTD1, MCAM, MCFD2, MCU, MDK, MDN1, MEAF6, MFGE8, MFSD11, MGAT5, MICU1, MICU2, MITF, MIURF, MKI67, MOB3B, MON2, MRPL37, MSH3,
MTR, MUSK, MYO1D, MYO3B, MZT2B, NAA15, NAA35, NCAM2, NCAPD2, NCOA4, NDUFA5, NDUFB2, NFATC3, NFYC, NHP2, NIPA1, NIPBL, NIPSNAP2, NLK, NOL11, NOSTRIN, NPM1, NSRP1, NT5C2, NUDC,
NUFIP2, NUP188, OAT, OGA, OPHN1, OSBP, OTUD5, P4HA1, PARN, PCDH9, PCDHB16, PCM1, PEAK1, PHC3, PHF14, PIGU, PIK3CB, PKM, PKN2, PLIN2, POLR3A, POTEF, PPIG, PPIL4, PPM1E,
PPM1H, PPP1R12A, PPP1R9B, PPP2R5C, PRAME, PRDX5, PRKAR2A, PRKCI, PRPF38A, PRPF40A, PTGES2, PTP4A3, PTPN1, RAB10, RAB11FIP1, RAB1A, RAC2, RACK1, RAD51C, RAPGEF1, RARS1, RBFOX2, RBM41, RCOR1, RCOR3,
RERE, REV1, REXO1, RFWD3, RHEB, RIPOR3, RLF, RMDN3, RNF168, RNF19A, RNF214, RNF215, RNF26, RPL10A, RPL13A, RPL14, RPL15, RPL27, RPL32, RPL35A, RPLP0, RPN1, RPN2, RPS18, RPS21,
RPS23, RPS28, RPS5, RPS9, SAMD4A, SCAF8, SCARB1, SDCCAG8, SDHA, SEC23IP, SEC24D, SELENOI, SERGEF, SERPINB6, SERPINB9, SET, SF3B3, SFMBT2, SH3BGRL, SHPRH, SINHCAF, SKP1, SLC25A37, SLC30A5, SLC35E1,
SLC38A1, SLC38A2, SLC39A11, SLC5A6, SLC6A4, SLC6A8, SLC7A1, SMAD2, SMARCA2, SMARCC2, SMC4, SMCHD1, SMIM44, SMIM8, SMYD4, SNRPD2, SNX8, SNX9, SORBS1, SORCS1, SOS2, SOX6, SPACA6, SPAG9, SQSTM1,
SREBF2, SSBP4, SSR2, STAU1, STAU2, STK24, STT3B, STXBP5, SUMF2, SUPT16H, TAC4, TACC3, TAF1, TALDO1, TANGO6, TAOK3, TBC1D5, TBCK, TBL1X, TBL1XR1, TENM1, TFG, TFPI, TFR2, TGFB1,
TGFBR1, THOC2, THOC7, THRB, THUMPD2, TIPRL, TK1, TLE5, TLK1, TMEM116, TMEM131L, TMEM135, TMEM248, TMEM267, TMEM63A, TNIK, TOM1L1, TOP2A, TOP3B, TPI1, TPX2, TRA2B, TRAK1, TRAPPC9, TRIM24,
TRIM66, TTC1, TTC28, TUBA1C, TUBB, TUT4, UBA6, UBE2D2, UBE2G1, UBE2I, UBE3C, UBR2, UBR3, UBR4, UQCRH, UROD, USP15, USP20, USP33, USP53, VKORC1L1, WASF2, WBP2, WDR13, WDR37,
WT1, XIAP, XPO1, XPO4, XRCC6, YIPF5, YWHAB, ZC3H15, ZC3H3, ZFC3H1, ZFP91, ZFPM2, ZMYM2, ZMYND11, ZMYND8, ZNF106, ZNF445, ZNF496, ZNF562, ZNF800, ZNF804B, ZNHIT6

Down-regulated or lower (499):
AAK1 AATF ABCC5 ABCF1 ABHD2 ABL1 ACACA ACIN1 ACO2 ACSL4 ACVR1 ADAM10 ADD3 ADGRB3 ADNP AFDN AFG2A AGO2 AHCYL2 AIG1 AKIRIN1 AKR1B10 ALG8 ANK1 ANKMY2
ANKRD28 ANKS1A ANO10 APLP2 ARFGEF1 ARHGAP15 ARHGAP17 ARHGEF2 ARID1B ARL8B ARMC8 ARPC2 ASAP1 ASCC3 ASH1L ATAD2 ATP1B3 ATP2A2 ATP2B4 ATXN2 ATXN7 B3GALNT2 BACH2 BCAP31 BCAS3
BDP1 BLTP1 BLTP2 BLTP3A BMP2K BRD4 BTBD7 CA8 CAB39 CABIN1 CALN1 CAMKMT CAP1 CAPNS1 CBFA2T2 CBFA2T3 CCDC32 CCDC88A CCDC91 CCND3 CCSER2 CCT3 CDC14A CDC27 CDC42BPA
CDC42SE2 CDCP1 CDK19 CDK6 CDYL CELF2 CENPC CEP170 CEP57 CERS6 CFAP299 CHD1 CHD9 CHLSN CHORDC1 CHPT1 CHST11 CHSY1 CKAP2 CLASP1 CLIC1 CLOCK COG5 COP1 COPS3
CPED1 CREB3L2 CREBBP CRPPA CSDE1 CUL1 CUX1 CYRIB CYTH1 DBT DCUN1D4 DDHD2 DDX6 DFFA DGCR2 DIAPH1 DIP2B DMTF1 DMXL2 DNAH14 DNAJC1 DNAJC6 DOCK2 DYM DYNC1LI2
E2F3 ECE1 ECPAS EEF1D EFR3A EHMT1 EIF3H EIF4G3 ELL ELL2 ELOVL5 EML4 EPHB6 EPS15L1 ERI3 ESRRA ETV6 EXOC2 EXOC4 EXT1 EYA3 EZR F2RL3 FAM120A FAM193A
FAM216A FAM222B FAM53C FANCC FARSA FBXO17 FBXO46 FCHO2 FGF13 FKBP14 FNIP2 FOXJ3 FOXP1 FRS2 GALNT1 GALNT2 GAPVD1 GATAD2A GDI2 GEMIN5 GLUL GNGT1 GOLM2 GPBP1 GPBP1L1
GPC5 GPHRA GRB2 GSE1 GSK3B GSPT1 GTF3C2 HDAC4 HDGFL3 HECTD1 HELZ HERC1 HERPUD2 HIP1 HMGB1 HNRNPF HOMER1 HP1BP3 HPCAL1 HS2ST1 HSP90B1 HSPA5 HSPD1 IGF2BP3 IKBIP
IL12RB2 IMMP2L INTS11 IQCB1 ITFG1 ITGB1 ITPRID2 JARID2 KANSL1 KAT6A KCNMB3 KDM2B KHDRBS1 KIAA0319L KIF13A KLHL22 KNL1 KPNB1 KRIT1 KRT19 KRT8 LCORL LDLRAD3 LIMS1 LIN28B
LONP2 LPCAT3 LRBA LRRC61 LSM14A MACF1 MAML2 MAN1A1 MAN1A2 MAP4 MAP7 MAPK1 MAPKAP1 MARCHF7 MARK3 MAST2 MBOAT7 MCM9 MCPH1 MDM2 MDM4 MECR MED13L MED27 MEIOB
METAP1 MICAL3 MIPOL1 MRPL20 MRPS10 MRTFA MSI2 MTF2 MTHFD1L MYB MYO1E MYO1F MYO6 NALF1 NAP1L1 NARS2 NASP NBAS NBEAL1 NCKAP1 NEB NEDD4 NEDD4L NFAT5 NFIA
NGLY1 NIBAN1 NKTR NLN NMU NNT NOL4L NOL9 NR2F2 NRDC NRIP1 NSD2 NSD3 NT5C3A NT5DC1 NUCB1 NUP205 NUP210 OIP5 OSBPL3 P4HB PABPC1 PAFAH1B1 PANK3 PAPSS1
PARD3 PARPBP PBRM1 PDIA3 PDLIM5 PHACTR2 PHACTR4 PHF21A PHGDH PIAS2 PIBF1 PLEKHA5 PLEKHB2 PLEKHM2 PLOD1 POLA1 POLH PPIB PPM1F PPM1G PPP4R1 PPP6C PRKCA PRKCSH PRPF38B
PRR14L PTBP3 PTCD3 PTGES3 PTPRJ PTPRR PUM2 PUS1 PUS7 PXDN RAB6A RABEP2 RABGAP1L RAD18 RAD21 RAD51B RALGDS RAPGEF2 RBBP4 RBPJ RC3H2 RCC1 RCL1 RCSD1 RDX
REEP3 REV3L RFX3 RHAG RIOK1 RMND1 RMND5B RO60 RPL23A RPL30 RPL6 RPL8 RPS12 RPS15 RPS8 RREB1 RRP1B RRP36 RSL1D1 RSL24D1 RSRC2 RTN3 RTN4 RUFY2 RUNDC1
RUNX1 RUSC2 S100PBP SACK1A SCAF11 SCAP SEC11A SEMA3A SENP6 SEPTIN7 SERPINA2 SESN2 SETD5 SETX SF3A3 SFT2D1 SFXN5 SGMS1 SH2B3 SIPA1L3 SLC10A7 SLC25A15 SLC25A21 SLC31A1 SLC44A5
SLC6A6 SLC7A5 SLMAP SMAD3 SMAP2 SMC6 SMG1 SMG6 SMYD3 SND1 SNX14 SNX29 SOS1 SPAST SPRED2 SPTAN1 SPTLC2 SRFBP1 SRPK2 SRSF4 SSBP2 SSBP3 ST3GAL2 ST8SIA6 STIM1
STON2 STRBP STRN3 SUN1 SUSD1 SYMPK SZRD1 TADA2A TAF12 TAF15 TAF2 TAGLN2 TASOR2 TBC1D14 TCF12 TEC TET3 TFCP2 TGOLN2 TMEM164 TMEM217 TNFAIP8 TNPO1 TNPO3 TNRC6B
TPM4 TPR TRIM27 TRPC4AP TTBK2 TTC17 TXNL1 UBE4B UBR1 UFD1 URI1 USP24 USP32 USP34 USP47 USP6NL UVRAG VAPA VCL VIM VPS13B VTI1A WAC WARS1 WDR48
WDR59 WDR70 WTAP WWC2 XPR1 XYLB YWHAG YWHAZ ZBTB11 ZBTB35 ZBTB38 ZC3H7A ZCCHC8 ZFX ZFYVE28 ZFYVE9 ZMYM4 ZNF398 ZNF440 ZNF518A ZNF609 ZNF611 ZNF791 ZRANB3
